# VU-0420363-1

Organism: Homo sapiens
Source: Enrichr library LINCS L1000 Chem Pert Consensus Sigs
Set type: genes differentially expressed after treatment with a drug or compound
Resource: https://maayanlab.cloud/sigcom-lincs/#/Download

Up-regulated or higher (245):
ABCC5, ADAMTS3, ADGRG6, ADH1B, AGR2, AGTR1, ALG13, ANAPC5, ANKRD10, APOD, AQP3, ARGLU1, ARHGEF40, ARPP19, ASPN, ATOX1, ATP5F1E, ATP5MC2, ATXN7, BAD, BASP1, BCAS3, BCL11B, BCR, BEX3,
C1QB, C1R, C1RL, C2CD2, C2CD5, C4BPA, CADPS2, CAPN2, CCL19, CCN1, CCND2, CD27, CD55, CDC45, CEACAM6, CNN1, CNPY2, COL10A1, COL11A1, COMP, COMT, COPS7A, CORO1B, CRHBP, CSAD,
CSF2RB, CSRP1, CST1, CST3, CXCL1, CXCL9, CYFIP2, CYP1B1, CYP4F3, DBN1, DCLK1, DDX3Y, DNAJC12, DRAM1, DROSHA, DST, DUT, EAPP, ECT2, EIF1AY, ENO2, EPCAM, ETNK1, F12, FBP1,
FBXO11, FCER1G, FKBP11, FMO5, G3BP1, GATA2, GNPTAB, GPNMB, GREM1, GSAP, GUCY1A1, GZMK, HIP1R, HOMER1, HOXC6, HOXD1, HRG, HSD17B6, HSPA2, ICOS, IGFBP1, IKBKE, IL27RA, IL6R, INHBA,
IRS2, ITGBL1, ITPR2, JADE2, JAK2, JMJD6, KCNS3, KDM5D, KIF14, KRT15, KRT18, LARP4, LDOC1, LGR5, LONP2, LSM5, LTBP3, LXN, LYZ, MACF1, MACROD1, MAFB, MANSC1, MAOA, MBOAT7,
MCUB, MGP, MLXIP, MMP12, MNDA, MPHOSPH9, MSANTD2, MYH11, NAA16, NAV2, NCALD, NECAP1, NFE2L3, NFKBIB, NKX2-1, NOTCH2NLA, NPY1R, NR4A2, NRIP1, NTRK2, OLFM4, OSBPL8, PAK2, PAN2, PAWR,
PDE10A, PDGFRL, PDLIM3, PHLDA2, PIEZO1, PIPOX, PLAT, PLCB1, PLEKHA5, PLXNA1, PON3, PRAME, PRKCA, PTGER4, PTK2, PTPRD, QPCT, R3HDM2, RAB15, RAB5B, RABEP2, RAD51AP1, RAMP1, RBM3, RBPMS,
RNF130, RPS4Y1, S100A10, S100A11, SACS, SAXO6, SCAF4, SFTPA2, SFTPB, SGK1, SH3BGRL, SHTN1, SLC12A1, SLC12A2, SLC19A2, SLC1A1, SLC22A1, SLC24A3, SLC27A2, SLC31A2, SLC39A8, SLCO1B1, SLCO4C1, SMARCA2, SMARCC2,
SPINK4, SPOCK1, SREK1, SVIL, SYNGR2, SYTL2, TASP1, TBC1D4, TCIM, TCN1, TFPI2, TGM2, TLE5, TMEM63A, TMEM87A, TNC, TNFSF10, TOX3, TPK1, TPSAB1, TPSB2, TRPM4, TSPAN4, TSPYL5, TUBGCP3,
TWF1, UGT2B15, UGT2B28, UNC13B, UQCRB, USP9Y, VAMP1, VDR, VPS13C, VPS28, VPS51, WDR11, WT1, WWP1, YTHDC2, ZBTB16, ZHX2, ZMYM2, ZNF512B, ZNF580

Down-regulated or lower (241):
CSF1, AKR1B10, GSTA1, LRRC17, FABP7, SLC14A1, LAMB1, EFHD1, SCG5, ADM, RBP4, AMPD3, SCGB2A1, PEG3, NQO1, SLPI, RCAN1, AOC1, CHI3L1, SRC, PBX3, HDDC2, CYP26B1, GPM6B, S100A8,
HACD3, CAP2, PLIN2, VPS35, PEX6, ORC4, B3GNT2, PTP4A1, GGPS1, GPRC5B, DLC1, MOSPD1, TSPAN5, IFRD1, ADA, GLDC, CYBRD1, PEA15, PTX3, FKBP1B, PCK1, ALOX5AP, SLC2A1, GPX3, IARS2,
FNTA, AKR1C1, SLC2A10, SLN, AK4, SERPINA3, DLK1, EREG, LTF, TMEM230, ATF3, PPL, SDC2, FBXL12, CA2, FGFR3, RND3, FLRT3, IMPA2, DFFA, KLK8, LPAR1, G0S2, KCNE4, BEX1,
CNN3, AGT, LSM1, ZNF91, OLFML2A, FAM107A, ORM1, RALGDS, CLDN10, IVNS1ABP, RTN2, PRKCD, SCGB2A2, CDKN2C, ANGPTL2, NCBP2, EIF5A, KCNH2, TNS3, SELENOP, NR2F6, SMARCA1, BTG2, DLD, ACTB,
GATM, GCLM, SCGN, IDH2, LAPTM5, KLF5, MGLL, SLC30A1, SGCE, RBP1, ZNF423, PODXL, CA12, RNF167, SERPINH1, HSDL2, MRPL17, LAMP3, HLA-DQA1, TDP2, NID1, KAZN, ACLY, CAV1, PCOLCE,
SPAG16, TES, ZIC1, TNNT1, CRYAB, PITX1, FTH1, JAM2, IMPDH2, CES2, SCGB1D2, DUOX1, RPS5, KRT23, WWTR1, LGALS3, MALL, PRDX2, CLU, ZNF195, AKR1C3, HOXB2, ADAM28, S100P, DDR2,
APOBEC3G, LMO4, PLIN3, TRAPPC3, MME, FAM3C, S100A7, ELOVL1, SLC26A2, SPARCL1, ITFG1, IGLL1, SNX11, BAX, ADRB2, PROM1, LMNB1, CHI3L2, MDH1, ANPEP, PSMB8, NEFH, SST, DYRK3, KIF20A,
MAP4K4, TWIST1, EIF2S3, OXA1L, FERMT2, MAGOH, ALDH2, SERPINB2, STMN2, DDIT3, BSG, DHRS9, PDPN, TPM4, DNAJA3, ID1, TFDP2, CA9, SNX5, PFN2, CCN2, RANBP9, LOX, FGFR1, CGA,
CTSZ, CASP2, ENPP2, ADAM9, PLP1, DKK1, TIMP2, RETSAT, RCAN2, AP1S1, GJA1, KLK10, RFTN1, HMOX1, GADD45A, IGFBP5, DDHD2, HSPB6, AKR1C2, SNX7, CHGB, STEAP3, TMBIM1, GLUL, AGPAT2,
DHRS3, HILPDA, MRPL42, PUDP, ELAVL1, CFB, SCG2, MRPL39, BLVRB, INAVA, EPS8L2, CDC20, EIF4G1, LPL, TNFAIP3, CCNG1
